Organism: Homo sapiens
Source: CM4AI KOLF21J CRISPRi Gene Perturbation Atlas, Harmonizome

Up-regulated genes (211):
CD33, COL11A2, H2BW1, CALHM1, KIAA1755, SMPD1, CAPN14, CPLX3, IRF5, TRIM74, THEMIS, GLYAT, WFDC10A, CA5A, FITM2, RTL8A, SERPINB8, LMX1A, ZNF213, TUBB8, DMBX1, ZPLD1, RHOU, CEACAM5, LOC124904542,
ROPN1B, PIGU, NDST4, MFSD1, FYB1, MROH5, KLF6, IDI2, PCP4, SLFN12L, RTL9, LBP, GCOM1, SLC7A9, LPO, ARL5C, THOC2, CARD16, LHX5, AQP1, NUP50, LPAR4, NGB, CLDN22, ANGPTL6,
ARPP21, LRRC71, FGD2, CETP, BSX, TUBB1, SOST, GRIN2C, TSPAN32, GYS2, CALML4, THBD, PLVAP, TMIGD1, HAPSTR2, WNT4, PHACTR3, LEP, GJB1, C11orf87, TG, INSYN1, KCNRG, SLC36A2, FKTN,
LMX1B, FRMD7, MAP2, UGT2B15, OR56B2, PCDHA7, SLC22A24, S100A1, OR2A12, INHBB, NDP, SLC28A1, CNGB3, DSG3, KREMEN2, CATSPERQ, RHOXF2, PEX11B, TSKS, CD69, TRIM29, SMIM31, OR9H1, ARMCX5-GPRASP2, KLK3,
TAL2, RIIAD1, HSPB9, TNFSF15, C3AR1, PSME3IP1, BCO1, HIC1, ABHD10, UGT2B7, CYP3A43, TDO2, CIST1, GREM1, HHIPL2, ZNF225, ERAP2, CYSLTR1, FLRT1, TMEM212, IGSF21, CCNA1, ARTN, ACTL10, IL17B,
AQP7, H2BC1, DYNLRB2, DRC1, TAF12, NRXN1, LY6K, VAV1, SLC5A1, CD80, ARHGAP8, TMEM44, PLEKHA4, IL9R, LGALS14, ZNF580, PLA2G2C, IFNK, ALDOB, DDX53, OR6B1, SLC25A34, TMEM217, C10orf105, AKR7L,
OR14A16, TCEA3, FKBP1C, NPIPA8, HLF, ZKSCAN2, SPMIP9, NTRK1, AKR1C2, DMRT2, AKAP8, TOR1AIP2, EXOC1L, DCAF4L2, SLC13A2, PRSS41, GMNC, XKR3, ZNF835, MYMK, PLA2G12B, ALOX15B, SSTR1, OR2B11, MLANA,
SLC22A11, SPTBN1, TPPP3, ACYP1, ANKRD61, PRSS21, H2BK1, GPR6, SPDEF, CELA2A, ZNF556, LVRN, RBPMS2, TEX13A, MEFV, IDH3B, BOLA2, MSLN, KDM3B, FGF23, MMP12, ITIH5, LAG3, CPHXL, DTWD1,
ZNF613, CHRD, ZNF441, PGRMC2, CEP85, HUS1B, PLA2G4E, TMCO6, RFX6, GPR85, SMCO1

Silenced gene: BLZF1
